Organism: Homo sapiens
Source: Harmonizome dataset LINCS L1000 CMAP Signatures of Differentially Expressed Genes for Small Molecules
Set type: small molecule perturbation
Association: gene-small molecule associations by differential expression of gene following small molecule perturbation
Measurement: gene expression by L1000 assay

Increased expression (42):
1060P11.3 ALDH2 ANXA3 APOD BCL11A CCN2 CD55 CD81 CHI3L1 CLDN18 CSGALNACT1 CTSL DUSP4 DUSP6 ENC1 EREG FOSL1 GABRP HDGFL3 INHBA LTF MAFF MECOM MMP12 MT1E
MT1F MYBPC1 PDE4B PHLDA1 PRAME PRSS3 RGS2 SERPINB5 SLCO4A1 SOX9 SRGN STC1 STEAP1 STX1A TGM2 TMEM158 TPM2

Decreased expression (30):
- IGFBP6 (insulin like growth factor binding protein 6)
- CORO1A (coronin 1A)
- CRIP1 (cysteine rich protein 1)
- TBC1D9 (TBC1 domain family member 9)
- UGDH (UDP-glucose 6-dehydrogenase)
- CASP7 (caspase 7)
- CRYAB (crystallin alpha B)
- PLAAT3 (phospholipase A and acyltransferase 3)
- GPX3 (glutathione peroxidase 3)
- QPRT (quinolinate phosphoribosyltransferase)
- CX3CR1 (C-X3-C motif chemokine receptor 1)
- THBS2 (thrombospondin 2)
- SLC1A1 (solute carrier family 1 member 1)
- DHCR24 (24-dehydrocholesterol reductase)
- SCGB2A2 (secretoglobin family 2A member 2)
- TTC39A (tetratricopeptide repeat domain 39A)
- NID1 (nidogen 1)
- TUBB2A (tubulin beta 2A class IIa)
- CA12 (carbonic anhydrase 12)
- ABCA8 (ATP binding cassette subfamily A member 8)
- SCGB2A1 (secretoglobin family 2A member 1)
- DEGS1 (delta 4-desaturase, sphingolipid 1)
- IMPA2 (inositol monophosphatase 2)
- ALDH1A1 (aldehyde dehydrogenase 1 family member A1)
- VCAN (versican)
- NSDHL (NAD(P) dependent 3-beta-hydroxysteroid dehydrogenase NSDHL)
- TUSC3 (tumor suppressor candidate 3)
- SCD (stearoyl-CoA desaturase)
- RET (ret proto-oncogene)
- YWHAE (tyrosine 3-monooxygenase/tryptophan 5-monooxygenase activation protein epsilon)

Gene set: BRD-K68191783_ALW-II-38-3_HCC515_24_h_3.33_um
